# CPC013 MCF7 6H-BRD-K74623475-10.0

Organism: Homo sapiens
Source: Enrichr library LINCS L1000 Chem Pert
Set type: genes differentially expressed after treatment with a drug or compound
Resource: https://clue.io/

Up-regulated or higher (73):
ADCY9, ADD3, ADH5, ADRA1A, AIMP2, AMACR, AMZ2, APEH, ARHGAP28, BATF, BBS4, BHLHE40, BMP15, C2CD5, C6orf47, CA12, CA4, CACYBP, CARMIL1, CBFA2T2, CDC20, CDH3, CEP76, CIZ1, CLCNKB,
CLEC7A, CLPX, CLTA, COPS7B, CR2, DR1, DSG2, EDA, EIF5A, EP400, FAIM, FGF18, GPRASP3, HBS1L, HDAC6, IFNA2, IFT81, IGHM, IL16, ITGB5, LDB3, LSM14A, MARS1, MVB12B, NAXD,
NOTCH1, NPEPL1, NUDT21, POLR1HASP, RPA1, TMT1A, TRIM13, VEGFA, ZNF783, ZNF79, ZNF821, ZNF839, ZNF84, ZNF93, ZNHIT1, ZNHIT2, ZNHIT6, ZNRF4, ZP2, ZPBP, ZRSR2, ZSCAN12, ZYX

Down-regulated or lower (4):
- APOA1 (apolipoprotein A1)
- WASHC3 (WASH complex subunit 3)
- MELK (maternal embryonic leucine zipper kinase)
- DTX2 (deltex E3 ubiquitin ligase 2)
